# BRD-K19220233_JNK-9L_BT20_24_h_10_um

Organism: Homo sapiens
Source: Harmonizome dataset LINCS L1000 CMAP Signatures of Differentially Expressed Genes for Small Molecules
Set type: small molecule perturbation
Association: gene-small molecule associations by differential expression of gene following small molecule perturbation
Measurement: gene expression by L1000 assay

Increased expression (116):
- 1060P11.3
- AAMDC (adipogenesis associated Mth938 domain containing)
- ADGRF5 (adhesion G protein-coupled receptor F5)
- AGT (angiotensinogen)
- ALB (albumin)
- ALDH5A1 (aldehyde dehydrogenase 5 family member A1)
- ALG13 (ALG13 UDP-N-acetylglucosaminyltransferase subunit)
- ANKRD36B (ankyrin repeat domain 36B)
- AP3S1 (adaptor related protein complex 3 subunit sigma 1)
- AQP9 (aquaporin 9)
- ASNS (asparagine synthetase (glutamine-hydrolyzing))
- ASPN (asporin)
- AZGP1 (alpha-2-glycoprotein 1, zinc-binding)
- BCL2L1 (BCL2 like 1)
- BHMT2 (betaine--homocysteine S-methyltransferase 2)
- BLNK (B cell linker)
- C5AR1 (complement C5a receptor 1)
- CALB1 (calbindin 1)
- CCL20 (C-C motif chemokine ligand 20)
- CCN2 (cellular communication network factor 2)
- CFB (complement factor B)
- CFI (complement factor I)
- COL11A1 (collagen type XI alpha 1 chain)
- CPD (carboxypeptidase D)
- CPE (carboxypeptidase E)
- CXCL8 (C-X-C motif chemokine ligand 8)
- DST (dystonin)
- DUSP2 (dual specificity phosphatase 2)
- ECHDC2 (enoyl-CoA hydratase domain containing 2)
- ECM1 (extracellular matrix protein 1)
- EGR1 (early growth response 1)
- ENPP1 (ectonucleotide pyrophosphatase/phosphodiesterase 1)
- ENPP2 (ectonucleotide pyrophosphatase/phosphodiesterase 2)
- EPCAM (epithelial cell adhesion molecule)
- ERBB4 (erb-b2 receptor tyrosine kinase 4)
- F13A1 (coagulation factor XIII A chain)
- FGF13 (fibroblast growth factor 13)
- FLRT2 (fibronectin leucine rich transmembrane protein 2)
- FOLR1 (folate receptor alpha)
- FPR1 (formyl peptide receptor 1)
- FRY (FRY microtubule binding protein)
- FST (follistatin)
- G0S2 (G0/G1 switch 2)
- GAS6 (growth arrest specific 6)
- GGH (gamma-glutamyl hydrolase)
- GLUL (glutamate-ammonia ligase)
- GNB5 (G protein subunit beta 5)
- GOLGA8B (golgin A8 family member B)
- GPNMB (glycoprotein nmb)
- GRK2 (G protein-coupled receptor kinase 2)
- GSAP (gamma-secretase activating protein)
- GUCY1B1 (guanylate cyclase 1 soluble subunit beta 1)
- GUK1 (guanylate kinase 1)
- GUSBP3 (GUSB pseudogene 3)
- H1-2 (H1.2 linker histone, cluster member)
- HCLS1 (hematopoietic cell-specific Lyn substrate 1)
- HGF (hepatocyte growth factor)
- HP (haptoglobin)
- IDS (iduronate 2-sulfatase)
- IFI30 (IFI30 lysosomal thiol reductase)
- IFRD2 (interferon related developmental regulator 2)
- IGFBP3 (insulin like growth factor binding protein 3)
- KCNJ8 (potassium inwardly rectifying channel subfamily J member 8)
- KCNMA1 (potassium calcium-activated channel subfamily M alpha 1)
- LAMP3 (lysosome associated membrane protein 3)
- LMO3 (LIM domain only 3)
- LYN (LYN proto-oncogene, Src family tyrosine kinase)
- MDFIC (MyoD family inhibitor domain containing)
- METTL5 (methyltransferase 5, N6-adenosine)
- MXRA5 (matrix remodeling associated 5)
- MXRA7 (matrix remodeling associated 7)
- MYO1B (myosin IB)
- NDFIP1 (Nedd4 family interacting protein 1)
- NR4A2 (nuclear receptor subfamily 4 group A member 2)
- PCBP2 (poly(rC) binding protein 2)
- PDE4A (phosphodiesterase 4A)
- PECAM1 (platelet and endothelial cell adhesion molecule 1)
- PECR (peroxisomal trans-2-enoyl-CoA reductase)
- PLEKHB1 (pleckstrin homology domain containing B1)
- PLVAP (plasmalemma vesicle associated protein)
- RAMP1 (receptor activity modifying protein 1)
- RARRES2 (retinoic acid receptor responder 2)
- RBP4 (retinol binding protein 4)
- REEP5 (receptor accessory protein 5)
- RIDA (reactive intermediate imine deaminase A)
- RRAGD (Ras related GTP binding D)
- SAMSN1 (SAM domain, SH3 domain and nuclear localization signals 1)
- SCARB2 (scavenger receptor class B member 2)
- SDC2 (syndecan 2)
- SDHAF3 (succinate dehydrogenase complex assembly factor 3)
- SELENOP (selenoprotein P)
- SEMA3A (semaphorin 3A)
- SERPINA1 (serpin family A member 1)
- SERPINF1 (serpin family F member 1)
- SFRP1 (secreted frizzled related protein 1)
- SMYD3 (SET and MYND domain containing 3)
- SRPRA (SRP receptor subunit alpha)
- SSR4 (signal sequence receptor subunit 4)
- STC1 (stanniocalcin 1)
- STEAP1 (STEAP family member 1)
- STK38L (serine/threonine kinase 38 like)
- STXBP6 (syntaxin binding protein 6)
- TF (transferrin)
- TGFB1 (transforming growth factor beta 1)
- TGOLN2 (trans-golgi network protein 2)
- THBS1 (thrombospondin 1)
- THY1 (Thy-1 cell surface antigen)
- TIMP3 (TIMP metallopeptidase inhibitor 3)
- TMBIM6 (transmembrane BAX inhibitor motif containing 6)
- TMEM259 (transmembrane protein 259)
- TPP1 (tripeptidyl peptidase 1)
- TRA2A (transformer 2 alpha homolog)
- TSPAN7 (tetraspanin 7)
- TUSC3 (tumor suppressor candidate 3)
- TYROBP (transmembrane immune signaling adaptor TYROBP)
- VEGFA (vascular endothelial growth factor A)

Decreased expression (126):
- ADGRG6 (adhesion G protein-coupled receptor G6)
- AKR1B10 (aldo-keto reductase family 1 member B10)
- AQP3 (aquaporin 3 (Gill blood group))
- ARID4B (AT-rich interaction domain 4B)
- ARL6IP1 (ARL6 interacting reticulophagy regulator 1)
- ARNT2 (aryl hydrocarbon receptor nuclear translocator 2)
- ASPM (assembly factor for spindle microtubules)
- ATMIN (ATM interactor)
- AURKA (aurora kinase A)
- BASP1 (brain abundant membrane attached signal protein 1)
- BLCAP (BLCAP apoptosis inducing factor)
- CAB39 (calcium binding protein 39)
- CBR3 (carbonyl reductase 3)
- CCNA2 (cyclin A2)
- CCNB2 (cyclin B2)
- CCNF (cyclin F)
- CDC20 (cell division cycle 20)
- CDC25B (cell division cycle 25B)
- CDH1 (cadherin 1)
- CDK19 (cyclin dependent kinase 19)
- CENPA (centromere protein A)
- CENPF (centromere protein F)
- CKS2 (CDC28 protein kinase regulatory subunit 2)
- CLTA (clathrin light chain A)
- CSE1L (chromosome segregation 1 like)
- CSTF1 (cleavage stimulation factor subunit 1)
- CYP1B1 (cytochrome P450 family 1 subfamily B member 1)
- DNAJA1 (DnaJ heat shock protein family (Hsp40) member A1)
- DNAJB1 (DnaJ heat shock protein family (Hsp40) member B1)
- EIF6 (eukaryotic translation initiation factor 6)
- ERBB2 (erb-b2 receptor tyrosine kinase 2)
- FA2H (fatty acid 2-hydroxylase)
- FBXO21 (F-box protein 21)
- FGFR2 (fibroblast growth factor receptor 2)
- FOXO3 (forkhead box O3)
- FZD7 (frizzled class receptor 7)
- G3BP1 (G3BP stress granule assembly factor 1)
- GAL (galanin and GMAP prepropeptide)
- GATA3 (GATA binding protein 3)
- GLOD4 (glyoxalase domain containing 4)
- GPRC5A (G protein-coupled receptor class C group 5 member A)
- GPSM2 (G protein signaling modulator 2)
- GPX2 (glutathione peroxidase 2)
- H2AX (H2A.X variant histone)
- HMGCS1 (3-hydroxy-3-methylglutaryl-CoA synthase 1)
- HOXC6 (homeobox C6)
- HSD17B2 (hydroxysteroid 17-beta dehydrogenase 2)
- HSPA1A (heat shock protein family A (Hsp70) member 1A)
- HSPA8 (heat shock protein family A (Hsp70) member 8)
- HSPH1 (heat shock protein family H (Hsp110) member 1)
- IGFBP4 (insulin like growth factor binding protein 4)
- IGFBP5 (insulin like growth factor binding protein 5)
- IST1 (IST1 factor associated with ESCRT-III)
- KAZN (kazrin, periplakin interacting protein)
- KIF20A (kinesin family member 20A)
- KLK6 (kallikrein related peptidase 6)
- KRT14 (keratin 14)
- KRT15 (keratin 15)
- KRT17 (keratin 17)
- KRT23 (keratin 23)
- KRT7 (keratin 7)
- LAPTM4B (lysosomal protein transmembrane 4 beta)
- LBR (lamin B receptor)
- LMNB1 (lamin B1)
- LY6D (lymphocyte antigen 6 family member D)
- MALL (mal, T cell differentiation protein like)
- MARCKS (myristoylated alanine rich protein kinase C substrate)
- MMP7 (matrix metallopeptidase 7)
- MSMB (microseminoprotein beta)
- NEK2 (NIMA related kinase 2)
- NNMT (nicotinamide N-methyltransferase)
- NOP56 (NOP56 ribonucleoprotein)
- NOSIP (nitric oxide synthase interacting protein)
- NOTCH2 (notch receptor 2)
- NQO1 (NAD(P)H quinone dehydrogenase 1)
- NR2F6 (nuclear receptor subfamily 2 group F member 6)
- NRIP1 (nuclear receptor interacting protein 1)
- NSFL1C (NSFL1 cofactor)
- NUCKS1 (nuclear casein kinase and cyclin dependent kinase substrate 1)
- NUP62 (nucleoporin 62)
- NUSAP1 (nucleolar and spindle associated protein 1)
- OPN3 (opsin 3)
- PAK4 (p21 (RAC1) activated kinase 4)
- PCNA (proliferating cell nuclear antigen)
- PLK1 (polo like kinase 1)
- PNP (purine nucleoside phosphorylase)
- PPP3CA (protein phosphatase 3 catalytic subunit alpha)
- PSMB8 (proteasome 20S subunit beta 8)
- PSMD11 (proteasome 26S subunit, non-ATPase 11)
- PUM1 (pumilio RNA binding family member 1)
- RAD23B (RAD23 nucleotide excision repair protein B)
- RAE1 (ribonucleic acid export 1)
- RARRES1 (retinoic acid receptor responder 1)
- RNF114 (ring finger protein 114)
- RNPS1 (RNA binding protein with serine rich domain 1)
- S100A6 (S100 calcium binding protein A6)
- S100A7 (S100 calcium binding protein A7)
- SERPINB5 (serpin family B member 5)
- SETX (senataxin)
- SFN (stratifin)
- SLC38A2 (solute carrier family 38 member 2)
- SLPI (secretory leukocyte peptidase inhibitor)
- SMC4 (structural maintenance of chromosomes 4)
- SNRPB2 (small nuclear ribonucleoprotein polypeptide B2)
- SOX9 (SRY-box transcription factor 9)
- TAB2 (TGF-beta activated kinase 1 (MAP3K7) binding protein 2)
- TBL1XR1 (TBL1X/Y related 1)
- TFAP2C (transcription factor AP-2 gamma)
- TIMM9 (translocase of inner mitochondrial membrane 9)
- TIPARP (TCDD inducible poly(ADP-ribose) polymerase)
- TLE4 (TLE family member 4, transcriptional corepressor)
- TOP2A (DNA topoisomerase II alpha)
- TOX3 (TOX high mobility group box family member 3)
- TP53 (tumor protein p53)
- TPD52L1 (TPD52 like 1)
- TPX2 (TPX2 microtubule nucleation factor)
- TRAPPC3 (trafficking protein particle complex subunit 3)
- TUBB4B (tubulin beta 4B class IVb)
- TXLNA (taxilin alpha)
- TXNRD1 (thioredoxin reductase 1)
- U2AF1 (U2 small nuclear RNA auxiliary factor 1)
- UBE2C (ubiquitin conjugating enzyme E2 C)
- UBE2I (ubiquitin conjugating enzyme E2 I)
- USP22 (ubiquitin specific peptidase 22)
- VCP (valosin containing protein)
- WDR82 (WD repeat domain 82)
